Gene set: Flumatinib (mesylate)_NCI-H2122
Species: Homo sapiens
Database: Harmonizome dataset Tahoe Therapeutics Tahoe 100M Perturbation Atlas
Description: Flumatinib (mesylate) perturbation in NCI-H2122 cell line (Tahoe Therapeutics)
Set type: drug perturbation
Association: gene-drug perturbation associations by differential expression of gene following drug perturbation
Measurement: gene expression by RNA-seq

Increased expression (100):
GPC6, NALF1, MYH9, EGFR, PTK2, PTMA, PSD3, CEMIP, PPFIBP1, MACF1, ARGLU1, HNRNPA2B1, UBE2E2, ERBB4, FMNL2, PTPRJ, SFPQ, VIM, NUP58, DYNC1H1, NRG1, PRKDC, HSP90AB1, DNAJC5, DIP2C,
CADM1, BIRC6, SERPINE2, PGK1, TRIO, IRS2, YTHDC1, INHBA, RBFOX2, CTBP2, SCD, NEDD4L, TPM3, PCCA, VPS13A, MLLT10, HNRNPU, APP, TMSB4X, AGAP1, AHR, PUM2, LOC112694756, PTP4A2, RPL4,
CAPZA2, KMT2C, GSK3B, NAV1, CHD1, IGF2BP3, PPME1, PRRC2B, HSPA9, LRBA, ACSL3, PPP3R1, HIVEP3, SMAD3, REV3L, RORA, EGLN1, BCLAF1, CAMK1D, LRP1B, KTN1, SRRM2, NPM1, IGF2BP2, NAV2,
RBM33, IL1RAP, PTBP2, SRSF11, TNIP1, DYNC2I1, RAD51B, TRA2A, PRKD3, COL6A3, SPTAN1, PDE10A, TFG, CCNY, FRMD4A, PRPF40A, TOP2A, CD44, DDX56, RPS10, HNRNPM, NCOA3, PTPRK, CCT4, EPRS1

Decreased expression (100):
- PDE4D (phosphodiesterase 4D)
- HSP90B1 (heat shock protein 90 beta family member 1)
- LAMB3 (laminin subunit beta 3)
- MYO1E (myosin IE)
- ERO1A (endoplasmic reticulum oxidoreductase 1 alpha)
- GAPDH (glyceraldehyde-3-phosphate dehydrogenase)
- NDRG1 (N-myc downstream regulated 1)
- LMO7 (LIM domain 7)
- IGFBP3 (insulin like growth factor binding protein 3)
- ATOSA (atos homolog A)
- SEMA3C (semaphorin 3C)
- TPT1 (tumor protein, translationally-controlled 1)
- MXD1 (MAX dimerization protein 1)
- DSCAM (DS cell adhesion molecule)
- DOCK4 (dedicator of cytokinesis 4)
- ERRFI1 (ERBB receptor feedback inhibitor 1)
- MAST4 (microtubule associated serine/threonine kinase family member 4)
- MGAT5 (alpha-1,6-mannosylglycoprotein 6-beta-N-acetylglucosaminyltransferase)
- CD55 (CD55 molecule (Cromer blood group))
- NPEPPS (aminopeptidase puromycin sensitive)
- CEACAM5 (CEA cell adhesion molecule 5)
- SMURF1 (SMAD specific E3 ubiquitin protein ligase 1)
- ABHD17C (abhydrolase domain containing 17C, depalmitoylase)
- BTG1 (BTG anti-proliferation factor 1)
- BACE2 (beta-secretase 2)
- HSP90AA1 (heat shock protein 90 alpha family class A member 1)
- ZC3HAV1 (zinc finger CCCH-type containing, antiviral 1)
- ERC2 (ELKS/RAB6-interacting/CAST family member 2)
- KYNU (kynureninase)
- FTL (ferritin light chain)
- RPS6 (ribosomal protein S6)
- ELL2 (elongation factor for RNA polymerase II 2)
- IGF2 (insulin like growth factor 2)
- RSAD2 (radical S-adenosyl methionine domain containing 2)
- ITGA2 (integrin subunit alpha 2)
- GRB10 (growth factor receptor bound protein 10)
- GPRC5A (G protein-coupled receptor class C group 5 member A)
- FN1 (fibronectin 1)
- RIGI (RNA sensor RIG-I)
- KRT17 (keratin 17)
- F3 (coagulation factor III, tissue factor)
- ANXA1 (annexin A1)
- EXT1 (exostosin glycosyltransferase 1)
- ANXA2 (annexin A2)
- NPTN (neuroplastin)
- TJP1 (tight junction protein 1)
- MON2 (MON2 regulator of endosome-to-Golgi trafficking)
- PARD3 (par-3 family cell polarity regulator)
- PTPN12 (protein tyrosine phosphatase non-receptor type 12)
- MCTP2 (multiple C2 and transmembrane domain containing 2)
- GPBP1 (GC-rich promoter binding protein 1)
- DOCK5 (dedicator of cytokinesis 5)
- B4GALT5 (beta-1,4-galactosyltransferase 5)
- HSPA5 (heat shock protein family A (Hsp70) member 5)
- MINDY2 (MINDY lysine 48 deubiquitinase 2)
- TSC22D2 (TSC22 domain family member 2)
- ATP2C2 (ATPase secretory pathway Ca2+ transporting 2)
- MTUS1 (microtubule associated scaffold protein 1)
- IGF1R (insulin like growth factor 1 receptor)
- OSMR (oncostatin M receptor)
- PHLDB2 (pleckstrin homology like domain family B member 2)
- TMOD3 (tropomodulin 3)
- BASP1 (brain abundant membrane attached signal protein 1)
- KATNBL1 (katanin regulatory subunit B1 like 1)
- MYCBP2 (MYC binding protein 2)
- KLF5 (KLF transcription factor 5)
- BAIAP2L1 (BAR/IMD domain containing adaptor protein 2 like 1)
- LAMC2 (laminin subunit gamma 2)
- KANSL1 (KAT8 regulatory NSL complex subunit 1)
- PITPNC1 (phosphatidylinositol transfer protein cytoplasmic 1)
- KIAA1217 (KIAA1217)
- ZMYND8 (zinc finger MYND-type containing 8)
- NR3C1 (nuclear receptor subfamily 3 group C member 1)
- TPM4 (tropomyosin 4)
- IFIT2 (interferon induced protein with tetratricopeptide repeats 2)
- PAG1 (phosphoprotein membrane anchor with glycosphingolipid microdomains 1)
- RPL34 (ribosomal protein L34)
- RPL28 (ribosomal protein L28)
- WSB1 (WD repeat and SOCS box containing 1)
- PLOD2 (procollagen-lysine,2-oxoglutarate 5-dioxygenase 2)
- RAB7A (RAB7A, member RAS oncogene family)
- CNOT2 (CCR4-NOT transcription complex subunit 2)
- TCF7L2 (transcription factor 7 like 2)
- INPP4B (inositol polyphosphate-4-phosphatase type II B)
- TM4SF1 (transmembrane 4 L six family member 1)
- DDX60 (DExD/H-box helicase 60)
- PLAUR (plasminogen activator, urokinase receptor)
- HLA-B (major histocompatibility complex, class I, B)
- CEACAM6 (CEA cell adhesion molecule 6)
- UBC (ubiquitin C)
- MCTP1 (multiple C2 and transmembrane domain containing 1)
- GOLPH3L (golgi phosphoprotein 3 like)
- TAX1BP1 (Tax1 binding protein 1)
- MED13 (mediator complex subunit 13)
- AHNAK (AHNAK nucleoprotein)
- PRKRIP1 (PRKR interacting protein 1)
- IFIT3 (interferon induced protein with tetratricopeptide repeats 3)
- S100A10 (S100 calcium binding protein A10)
- NUFIP2 (nuclear FMR1 interacting protein 2)
- SF3B1 (splicing factor 3b subunit 1)
